GSE216043 3 V 4 CISPLATIN HUMAN
Homo sapiens, Enrichr library RummaGEO DrugPerturbations 2025

Study: GSE216043
Set type: genes differentially expressed after treatment with a drug or compound
Resource: https://rummageo.com/

Up-regulated or higher (735):
MRGPRF PRRG1 CIBAR2 PHLDA2 KRT7 NKX1-2 IFIT2 SLC2A1 SLC4A11 FBLN2 NRBP2 IL24 GCNT1 ANO9 APOBEC3C USP48 CSNK1G1 JPT1 GAS7 VWCE KLF6 SGK1 BASP1 PDE4C JAK1
MYO6 SSR1 PLAC8 ERRFI1 ARPC1B LIMCH1 TOX2 MYOF VIPR1 CAV1 FLYWCH1 NAA50 SOX4 AFF4 BNC2 TGFBR3 PERP GPC4 NANOG ENC1 PDGFB ACTA2 CTSB MSGN1 COBL
FDXR CCR1 DDX24 TRIM48 KCNC4 NPPB NKTR GRHL2 GADD45A TNFAIP2 SLC16A3 DGKA ALPG TRIM3 CLDN15 MLPH NDRG4 POU3F1 PTDSS1 CDC25A GGCX UFM1 GOLGA8B EHD2 CREB5
ZNF703 EBI3 APOD LRRN4 IER2 NAV2 HEG1 FMR1 NPTX2 ZNF207 TMEM100 SERPINB5 GAST PCDHB11 ZNF682 SNN RARB TFAP2C SMARCA1 BBS9 BAZ1A NACC2 SLC16A1 CALD1 H3Y1
TNFRSF19 NODAL SLC12A2 GLUL PDLIM7 TIMM8A FGF1 PTAFR SMIM29 CLDN4 PRKAB2 AAK1 MAP1B PCDHA7 QDPR TOR4A IRF2BP2 ESRP2 LAD1 EPPK1 AKAP17A FXYD3 SNAPC4 SLC6A3 CTSL
HIGD1A PCDHGA5 CPE ARMCX3 ZRANB2 PTGES NHERF1 CFAP54 TNFSF15 FOXD1 CKAP4 MIDN MIMS2 THOC3 AGBL2 RSRP1 CSNK1D WFS1 OR11G2 SOD3 JUN MICALL2 GADD45B TFCP2L1 B3GAT3
TM4SF18 CRIM1 PCDHB8 PCDHGC4 DNAJA1 PGM2 HES2 EFNB2 SCN2A CTSV AMOTL2 CRMP1 TANC1 PDYN ANK1 TLE4 HSPA2 SIM1 ZC3H12C CTTN ALPP DAB2 FKBP14 GASK1A CXCL14
EMC1 RGS2 WDR77 PCSK1 ZNF208 SERTAD1 CEP170B PTRH2 IL27RA TNS3 S1PR3 HUS1 SLC38A10 PLEKHG3 TMEM79 SLC6A8 TUBA1A MITF WFDC2 MRPS17 CDK1 KIAA0930 SLC25A21 SULF2 KDELR3
CMBL PSTPIP2 NPC1L1 ZNF512 ITM2B FOSL1 PFKP LGR6 MOB3C HHIPL2 S100A2 COL17A1 PDPN PPME1 KRT18 CPM KDM5B CALM1 DRC7 COL1A1 SOX15 MCAM CASP10 METRNL INA
ARHGEF40 ANXA2 ZNF488 KRT80 TUBB2A PCDHA13 TRIM43 WNT9A SLC17A9 STK25 NADSYN1 GALNT15 KCNH8 PTGS2 HKDC1 FST NBPF14 LIMK2 HR HNMT SYNGR1 MOSPD1 SLFN5 PPIF EMILIN2
HAND1 SIN3B TIMP2 SOX18 SH3GL2 GARIN1B CD81 COL1A2 PARP14 ZNFX1 BSN GLIPR1L1 PROCR APLP2 ELFN1 RRM2 NLRP1 MGAM DPEP1 NREP PRDX5 DBN1 PDGFA KDR CDC42BPG
NECTIN1 PPM1D CTNND1 PPP3CA CDX2 ARL4C DQX1 HSPH1 CLRN1 MYPN MXRA5 TNNT2 ZNF268 EHD1 GLTP RCL1 RBMS2 SLC6A17 SMAD3 YKT6 CAMK2D LZTS2 DYNLT4 TNFSF8 UBAP2
MRI1 SAMD9 CACNG4 AXL TLE3 IGF2 NRK ARHGAP1 SECISBP2L TMEM43 UNC45B ANXA1 OLFML2A RAI14 LFNG USP18 MAP1LC3B CAV2 FOXI3 PCDH7 DLK1 RRAD CSH1 LIX1 BSND
TUBA1C SCNN1A EPAS1 AGAP3 LRRC17 GALP LAMB3 ZDHHC9 NPB EPS8L2 PTBP1 S100A6 DSPP HMOX2 SP140 SLC34A2 E2F7 MYOM1 CROT PXDN COL7A1 RUNX3 PRRX2 COL5A1 MAFB
C11orf86 PCDH17 TMEM132A LMNA SNAP47 SEC61A1 ANKRD50 TPST2 RNF34 SCARB1 FBN2 MLLT11 SPON2 TUFT1 NANOS3 DNASE1L2 PPARGC1B RAET1G PCDHB13 GRAMD2B IL32 CRYBA1 PLAT EXOC3L4 NIPAL3
JCAD TPM1 S1PR2 RFPL4B MICOS10-NBL1 VOPP1 ISYNA1 VAV2 KCNK6 GATA3 SYNPO F5 SLC9A5 GCNT7 INKA2 COL6A1 HLA-B FBXW7 LEFTY2 REPS1 CSMD3 CASTOR2 PIDD1 TNFRSF21 MMP2
SLC6A19 S100A3 SLC5A3 GJD3 ADGRE5 TGM2 TM7SF3 CYP1B1 NTS TRIM49B GRM2 CSPG4 TFAP2A PTRH1 FMO3 LEUTX S100A11 SEZ6L2 FGF13 GEMIN4 MYBPHL TFEC LRRC8A MOV10 ZNF574
CEACAM1 ELF3 TSPAN18 SLC4A7 GJB5 UGCG PLA2G7 COL4A1 ABCC5 KLF17 LUC7L SFTPD TRIM49D2 DRAM1 EDA2R CX3CL1 C20orf203 PIK3R1 RTL8C GNAI1 USP11 TP53I11 SMAD5 ALDH7A1 HOXC13
EVX1 GALNT9 FAM13A OTP CYP4X1 IGF2BP2 ARPC2 SPIN3 TRIM64 ADAMTS1 RNF103 PDE6C GDF15 GNA14 TOB2 PNKD MUC16 TMEM88 BAMBI MDM2 MAX TCF15 SEPTIN11 TUBB3 RTL9
IFI27 CTXND1 PDCD11 ZMAT3 S100A13 CDC42SE1 ELOA ERCC5 PAX4 PTPN14 ADAMTS15 UTRN FBLN5 NES MCL1 ARHGAP10 AKAP12 RAB31 IKBIP TBXT P3H2 TRPV4 CD44 ATP12A TREML1
TEAD2 FTH1 PRPH2 NECTIN4 NEURL4 FAM117A PYDC1 TPM2 FLNC RND3 DST ADGRG1 CTNS CAMK2A GJB4 SERPINE1 ANKRD17 BHMT ID3 KRT8 PRDM1 PROM2 CCL25 CDCP1 POLR1G
PALMD PLK2 SLC38A1 BHLHE40 SHROOM2 BTG2 CDIP1 NKG7 GHR SH3BP5 VCL MAPK13 PLK3 IL1A GASK1B CRYGB NEXN ASAP1 ANK2 ADM ANO4 HOXA1 SPRING1 LDHA TUBB6
PSMF1 RANGAP1 EFS RETSAT PLS3 PPM1F LAPTM4B CCNE1 THBS1 NOLC1 FSTL1 TMPRSS13 DDB2 ABCB1 NOTUM SERPINB9 UPP1 LY6K POLR2L SOSTDC1 SLC52A1 CMTM3 TMSB10 XPC SEC31A
OSBPL3 TMEM63B TBX3 MBD3L2 NEDD4L RGS16 ADARB1 RGCC TREM2 H3Y2 LMOD2 IQCJ-SCHIP1 SYNJ2 ADRA1A GATA2 EZH2 FABP3 MYL9 ISLR2 ABCA1 SIMC1 CLCA2 PODXL GH2 SDC1
SRPK1 ST14 WDR1 GFRA2 MBD3L3 ARHGAP23 NRP2 MYH9 MSX2 WSB1 C1QTNF6 NGFR DSE TP53I3 PYCARD COL21A1 SDC4 PPY TMTC3 TFRC RASL11B MANF KDM6A CADM1 PALLD
TAGLN2 SFMBT2 HAL COL4A5 NHS ZSWIM6 PPRC1 LOC102724023 SPX SOCS3 SLC2A3 CENPW PLSCR3 POTEF GM2A MMAB KPNA2 QPRT HELZ2 DNAJB4 TNFAIP6 MEGF6 OAS2 RGS5 CFAP144
FETUB DZIP1 PPM1G SEMA3B SPARC HSPA12A CPXM2 MESD NEK6 FABP5 ABLIM1 PIMREG COL11A1 GPR37L1 KRT19 SLC44A3 EZR BBX STK17A SLC26A4 MAPK8IP2 MRNIP ZNF286A SOWAHB MYO9B
RAI1 GSN PAG1 TMEM40 RTN4 BCL6 LDLRAD2 POLA2 RORB PRRG2 NACAD LYPD3 NEFL GSK3B GPRC5A TEK CHST15 TTC3 ZNF578 EGLN3 GAMT CEP85L ARHGEF26 ZNF600 DYNLL2
UBASH3B YTHDF3 ZNF563 VCAN CXXC1 IFT122 ABCC3 PRSS23 NQO1 RRM2B NEFH ANKRD33B ZFP36L2 CCND1 GLCCI1 RAP2B SRP14 KCNMA1 ARL6IP1 MICALL1 NSG1 EYA2 TSLIG2 CELF2 SDC2
PLXNB2 ZNF750 PP2D1 FRMD6 CLDN10 PRAG1 PPFIBP1 PADI4 PRR13 CDH2

Down-regulated or lower (504):
AARS1, ACAP2, ACOXL, ACTR6, ACVR2B, ADARB2, ADCY5, AGMO, AGO2, AKNA, AMDHD2, AMN1, ANAPC1, ANAPC16, ANKRD11, ANKRD12, ANKRD9, ANP32A, ANP32B, ANP32E, APPL1, APRT, ARTN, ASF1A, ASNS,
ASRGL1, ATAD2, ATAD5, ATN1, ATP8A2, ATPAF1, AUTS2, BARD1, BBS2, BCAT1, BCOR, BET1, BEX5, BLOC1S1, BOLA1, BPTF, BSPRY, BTF3L4, C11orf71, C17orf75, CAAP1, CABP7, CALCOCO2, CAMK2G, CAMLG,
CAPN7, CARS1, CBX4, CBX6, CCDC88A, CCNI, CCT4, CDCA7, CDH4, CDKN1B, CDT1, CEBPB, CEBPZ, CENPS-CORT, CENPU, CEP41, CFAP73, CFAP97, CFDP1, CHAC1, CHEK1, CHEK2, CHMP2A, CHUK, CIRBP,
CISD3, CNIH1, CPSF2, CPSF4, CSNK1A1, CTCF, CTDSPL2, CUL4B, CXXC5, DARS1, DAZAP1, DAZAP2, DCPS, DDIT3, DDIT4, DDR2, DIPK1B, DLAT, DLGAP3, DNAJC16, DNAJC18, DNASE2, DPPA4, DPPA5, DRD5,
DTD1, DUT, DYRK1A, DYRK4, ECI1, ECPAS, EIF1, EIF2A, EIF2S2, EIF2S3, EIF3A, EIF3E, EIF4A1, EIF4B, EPRS1, ERGIC1, ETFA, ETV1, EWSR1, EXOSC6, EXOSC8, FAM76A, FGD4, FGF19, FGF21,
FGF4, FGFR1, FGFRL1, FIBIN, FLOT1, FOXH1, FZD7, G0S2, GABRG1, GAD2, GADD45GIP1, GALNT6, GARS1, GATAD1, GCLM, GFPT1, GGNBP2, GKAP1, GOLPH3L, GPR160, GPRC5B, GPT2, GRID1, GSTO2, GULP1,
H1-3, H2AC11, H2AC25, H2AC4, H2BC1, H2BC14, H2BC4, H3-3B, H4C15, HAX1, HDDC3, HERPUD1, HINT3, HMBS, HMGB2, HMGCL, HNRNPC, HNRNPDL, HNRNPF, HNRNPM, HNRNPR, HNRNPUL1, HOOK1, HRC, HRK,
HS3ST3A1, HSD17B4, HSPA9, HTATSF1, IARS1, IARS2, IKZF4, IL23A, ILF3, ING3, INHBE, INO80, INO80D, IPO7, JMJD1C, KANSL1, KAT14, KCNE3, KCNK12, KHDRBS1, KLHL27, KLHL36, KMT5B, KRTCAP3, L1TD1,
LACTB2, LANCL3, LARP1, LARP7, LARS1, LEMD2, LENG1, LIX1L, LMO4, LONRF1, LOXL1, LPAR3, LRAT, LRP8, LRRC20, LRRC58, MAFG, MAGEB1, MAL2, MARCKS, MARS1, MATR3, MBTPS2, MCM6, MEF2B,
METTL2B, MIB1, MIEN1, MLLT10, MMAB, MND1, MNS1, MOB4, MORF4L1, MPP3, MRPL1, MRPL10, MRPL13, MRPL42, MRPL48, MRPS18C, MRPS22, MRPS31, MSH3, MSH6, MTHFD2, MTIF2, MTRFR, MYO10, MYO9A,
N4BP2L2, NACA, NAP1L1, NAPG, NARS1, NASP, NCAPD2, NCAPD3, NDUFA7, NECAB1, NFE2L1, NFE2L3, NFYB, NHEJ1, NIBAN1, NKAP, NKX6-1, NLRC4, NME6, NPM1, NR0B1, NR2C1, NR5A2, NSMAF, NSUN4,
NTAQ1, NUCKS1, NUDT16, OAZ1, ODAD4, OGFOD2, OPRK1, OTX2, OVOL2, OXLD1, PAIP1, PAPOLA, PARP1, PCBD1, PCBP2, PCK2, PCMT1, PHACTR2, PHGDH, PHKG1, PIGO, PIP4P1, PKN3, PLRG1, PNPLA4,
POLR3D, PPCS, PPP1CB, PPP2R3C, PRDM14, PRICKLE1, PRIM1, PRPF40B, PRPF6, PSAT1, PSIP1, PSMC6, PSMD14, PSMD7, PSPC1, PSPH, PTBP2, PTGES3, PTP4A2, PTPN12, PTPRB, PTPRN2, PTRHD1, QRSL1, R3HDM2,
RAB10, RAB33B, RAB39B, RAB3IP, RABEP1, RAD21, RADIL, RASGEF1A, RASSF4, RASSF8, RBAK-RBAKDN, RBBP7, RBBP8, RBMX, RBPMS, RESF1, RFC4, RFLNB, RGMA, RHEB, RHOT1, RINL, RMND5B, RNF180, RNF187,
RNF220, RNF41, RPL13A, RPL15, RPL21, RPL22, RPL28, RPL37, RPL38, RPL41, RPL5, RPL6, RPL7, RPRM, RPS14, RPS6KA2, RPS8, RPUSD4, RSL24D1, SAMD1, SARS1, SAYSD1, SDR16C5, SEC63, SENP1,
SEPHS1, SERBP1, SESN2, SET, SETD6, SFPQ, SFRP1, SFRP2, SHLD2, SHMT2, SLC16A12, SLC1A4, SLC1A5, SLC2A14, SLC35A5, SLC37A4, SLC38A1, SLC5A2, SLC7A11, SLTM, SMARCA2, SMARCE1, SMC4, SMC6, SMIM19,
SMIM30, SNRNP48, SNX10, SNX17, SOCS4, SOCS5, SOX12, SOX14, SOX2, SP4, SP8, SPAG7, SPART, SPNS1, SREBF1, SRSF10, SRSF3, SSB, SSRP1, STAG2, STC2, STX16, STX8, SUB1, SURF6,
SYT6, TACC2, TADA2A, TARS1, TBC1D5, TBCA, TCEA1, TCF7L1, TCFL5, TCHP, THADA, THEM4, THRAP3, TIMP4, TLK1, TM9SF3, TMED1, TMEM120A, TMEM170A, TMEM18, TMEM181, TMEM191B, TMTC4, TMX4, TNMD,
TNRC6C, TPRA1, TRIB3, TRMT10A, TRMT1L, TSC22D3, TSEN15, TTC32, TTC39B, TTC9B, TVP23C-CDRT4, U2SURP, UBA2, UBTF, UQCC6, USP21, USP25, USP32, USP44, USP7, VAMP2, VAPB, VEGFA, VLDLR, VSIG10,
VSIG10L2, VSIG2, WAC, WARS1, WDHD1, WDR76, WNT5B, WWC2, WWTR1, XPO1, XPOT, XRCC5, XRRA1, YARS1, YEATS4, YWHAE, ZCRB1, ZFP14, ZFYVE9, ZMYND12, ZNF236, ZNF449, ZNF483, ZNF497, ZNF518A,
ZNF678, ZNF814, ZRANB3, ZRSR2
